# Carbidopa (monohydrate)_LoVo

Organism: Homo sapiens
Source: Harmonizome dataset Tahoe Therapeutics Tahoe 100M Perturbation Atlas
Set type: drug perturbation
Association: gene-drug perturbation associations by differential expression of gene following drug perturbation
Measurement: gene expression by RNA-seq

Carbidopa (monohydrate) perturbation in LoVo cell line (Tahoe Therapeutics)

Increased expression (100):
- MDM2 (MDM2 proto-oncogene)
- EPS8 (EGFR pathway substrate 8, signaling adaptor)
- SLCO1B3 (solute carrier organic anion transporter family member 1B3)
- PABPC1 (poly(A) binding protein cytoplasmic 1)
- PTPRR (protein tyrosine phosphatase receptor type R)
- PLAC8 (placenta associated 8)
- CALB1 (calbindin 1)
- HSP90B1 (heat shock protein 90 beta family member 1)
- AKAP9 (A-kinase anchoring protein 9)
- ARHGAP29 (Rho GTPase activating protein 29)
- FOXO1 (forkhead box O1)
- GOLGA4 (golgin A4)
- FAT1 (FAT atypical cadherin 1)
- CSTPP1 (centriolar satellite-associated tubulin polyglutamylase complex regulator 1)
- PRELID2 (PRELI domain containing 2)
- AUTS2 (activator of transcription and developmental regulator AUTS2)
- PTBP3 (polypyrimidine tract binding protein 3)
- GDA (guanine deaminase)
- PAG1 (phosphoprotein membrane anchor with glycosphingolipid microdomains 1)
- SMCHD1 (structural maintenance of chromosomes flexible hinge domain containing 1)
- UGT1A6 (UDP glucuronosyltransferase family 1 member A6)
- PTEN (phosphatase and tensin homolog)
- PKP2 (plakophilin 2)
- MON2 (MON2 regulator of endosome-to-Golgi trafficking)
- PTPN13 (protein tyrosine phosphatase non-receptor type 13)
- CCPG1 (cell cycle progression 1)
- PPARG (peroxisome proliferator activated receptor gamma)
- LIMA1 (LIM domain and actin binding 1)
- PDE4D (phosphodiesterase 4D)
- UACA (uveal autoantigen with coiled-coil domains and ankyrin repeats)
- LRRC1 (leucine rich repeat containing 1)
- PCBP2 (poly(rC) binding protein 2)
- ZNF292 (zinc finger protein 292)
- GPRC5A (G protein-coupled receptor class C group 5 member A)
- BIRC6 (baculoviral IAP repeat containing 6)
- PTPN12 (protein tyrosine phosphatase non-receptor type 12)
- GARS1 (glycyl-tRNA synthetase 1)
- KTN1 (kinectin 1)
- EREG (epiregulin)
- KMT2C (lysine methyltransferase 2C)
- MYO6 (myosin VI)
- SLC35A3 (solute carrier family 35 member A3)
- MYOF (myoferlin)
- RFX3 (regulatory factor X3)
- DSCAM (DS cell adhesion molecule)
- ARHGAP26 (Rho GTPase activating protein 26)
- TBL1XR1 (TBL1X/Y related 1)
- UBA6 (ubiquitin like modifier activating enzyme 6)
- VPS13C (vacuolar protein sorting 13 homolog C)
- PCDHB16 (protocadherin beta 16)
- PRAG1 (PEAK1 related, kinase-activating pseudokinase 1)
- CDC42BPA (CDC42 binding protein kinase alpha)
- GCNT3 (glucosaminyl (N-acetyl) transferase 3, mucin type)
- TRIM2 (tripartite motif containing 2)
- NFIA (nuclear factor I A)
- ANO6 (anoctamin 6)
- HNRNPA1 (heterogeneous nuclear ribonucleoprotein A1)
- TMEM41B (transmembrane protein 41B)
- ABCB1 (ATP binding cassette subfamily B member 1)
- MLEC (malectin)
- CDC42SE2 (CDC42 small effector 2)
- TTC3 (tetratricopeptide repeat domain 3)
- KDM7A (lysine demethylase 7A)
- P4HA1 (prolyl 4-hydroxylase subunit alpha 1)
- PIK3C2A (phosphatidylinositol-4-phosphate 3-kinase catalytic subunit type 2 alpha)
- CDK19 (cyclin dependent kinase 19)
- ITGA6 (integrin subunit alpha 6)
- IBTK (inhibitor of Bruton tyrosine kinase)
- ERBIN (erbb2 interacting protein)
- PHLPP1 (PH domain and leucine rich repeat protein phosphatase 1)
- GFPT1 (glutamine--fructose-6-phosphate transaminase 1)
- SERPINB1 (serpin family B member 1)
- CARD16 (caspase recruitment domain family member 16)
- MAML2 (mastermind like transcriptional coactivator 2)
- SETD5 (SET domain containing 5)
- RBPJ (recombination signal binding protein for immunoglobulin kappa J region)
- RARS1 (arginyl-tRNA synthetase 1)
- EEF2 (eukaryotic translation elongation factor 2)
- KMT2E (lysine methyltransferase 2E (inactive))
- LUC7L2 (LUC7 like 2, pre-mRNA splicing factor)
- MAP4K5 (mitogen-activated protein kinase kinase kinase kinase 5)
- EHF (ETS homologous factor)
- GPCPD1 (glycerophosphocholine phosphodiesterase 1)
- DGKD (diacylglycerol kinase delta)
- DENND4C (DENN domain containing 4C)
- SLTM (SAFB like transcription modulator)
- CAMK2N1 (calcium/calmodulin dependent protein kinase II inhibitor 1)
- ETV6 (ETS variant transcription factor 6)
- MINDY2 (MINDY lysine 48 deubiquitinase 2)
- RNF145 (ring finger protein 145)
- WWC1 (WW and C2 domain containing 1)
- SERPINE2 (serpin family E member 2)
- TAF15 (TATA-box binding protein associated factor 15)
- BBX (BBX high mobility group box domain containing)
- RB1CC1 (RB1 inducible coiled-coil 1)
- ZFC3H1 (zinc finger C3H1-type containing)
- RIN2 (Ras and Rab interactor 2)
- CAB39 (calcium binding protein 39)
- ERO1A (endoplasmic reticulum oxidoreductase 1 alpha)
- TOP2A (DNA topoisomerase II alpha)

Decreased expression (100):
- TPT1 (tumor protein, translationally-controlled 1)
- CD55 (CD55 molecule (Cromer blood group))
- RPLP1 (ribosomal protein lateral stalk subunit P1)
- LMO7 (LIM domain 7)
- GAPDH (glyceraldehyde-3-phosphate dehydrogenase)
- TMSB10 (thymosin beta 10)
- MYO1E (myosin IE)
- RPL34 (ribosomal protein L34)
- ZSWIM6 (zinc finger SWIM-type containing 6)
- RPL26 (ribosomal protein L26)
- FRMD5 (FERM domain containing 5)
- RPS8 (ribosomal protein S8)
- RPS19 (ribosomal protein S19)
- RPL35A (ribosomal protein L35a)
- RPS6 (ribosomal protein S6)
- RPS23 (ribosomal protein S23)
- RPLP2 (ribosomal protein lateral stalk subunit P2)
- ANXA2 (annexin A2)
- INTS6 (integrator complex subunit 6)
- SLC12A2 (solute carrier family 12 member 2)
- ITGA2 (integrin subunit alpha 2)
- LAMB3 (laminin subunit beta 3)
- RPS13 (ribosomal protein S13)
- HSP90AA1 (heat shock protein 90 alpha family class A member 1)
- RPL12 (ribosomal protein L12)
- RPL31 (ribosomal protein L31)
- CATSPERB (catsper channel auxiliary subunit beta)
- GMDS (GDP-mannose 4,6-dehydratase)
- RPS29 (ribosomal protein S29)
- SP100 (SP100 nuclear body protein)
- RPL32 (ribosomal protein L32)
- RIMKLB (ribosomal modification protein rimK like family member B)
- TJP1 (tight junction protein 1)
- RPL13A (ribosomal protein L13a)
- SLC7A11 (solute carrier family 7 member 11)
- IMMP2L (inner mitochondrial membrane peptidase subunit 2)
- MUC13 (mucin 13, cell surface associated)
- RPS21 (ribosomal protein S21)
- CTBP2 (C-terminal binding protein 2)
- OXSR1 (oxidative stress responsive kinase 1)
- MYO5B (myosin VB)
- ACTG1 (actin gamma 1)
- RPL36 (ribosomal protein L36)
- ITPRID2 (ITPR interacting domain containing 2)
- IL1RAPL1 (interleukin 1 receptor accessory protein like 1)
- RPL4 (ribosomal protein L4)
- RIGI (RNA sensor RIG-I)
- SLCO1B3-SLCO1B7 (SLCO1B3-SLCO1B7 readthrough)
- SLC38A2 (solute carrier family 38 member 2)
- RPL19 (ribosomal protein L19)
- DSPP (dentin sialophosphoprotein)
- RPL11 (ribosomal protein L11)
- RPS24 (ribosomal protein S24)
- RPL37A (ribosomal protein L37a)
- ZC3HAV1 (zinc finger CCCH-type containing, antiviral 1)
- EZR (ezrin)
- RPS5 (ribosomal protein S5)
- HNRNPH1 (heterogeneous nuclear ribonucleoprotein H1)
- LAMA4 (laminin subunit alpha 4)
- FUS (FUS DNA/RNA binding protein)
- SERPINB5 (serpin family B member 5)
- NABP1 (nucleic acid binding protein 1)
- RAB7A (RAB7A, member RAS oncogene family)
- RPL37 (ribosomal protein L37)
- MX1 (MX dynamin like GTPase 1)
- PPP3CA (protein phosphatase 3 catalytic subunit alpha)
- FBXO11 (F-box protein 11)
- IFI6 (interferon alpha inducible protein 6)
- RPL5 (ribosomal protein L5)
- RPS15 (ribosomal protein S15)
- OAS3 (2'-5'-oligoadenylate synthetase 3)
- PTPRB (protein tyrosine phosphatase receptor type B)
- RPS12 (ribosomal protein S12)
- DNAJA1 (DnaJ heat shock protein family (Hsp40) member A1)
- ARIH1 (ariadne RBR E3 ubiquitin protein ligase 1)
- RPL8 (ribosomal protein L8)
- CLDN4 (claudin 4)
- LOC102724023 (glutamine amidotransferase class 1 domain containing 3B)
- EGR1 (early growth response 1)
- RPL28 (ribosomal protein L28)
- PDLIM5 (PDZ and LIM domain 5)
- DSG3 (desmoglein 3)
- RABGEF1 (RAB guanine nucleotide exchange factor 1)
- RPS25 (ribosomal protein S25)
- HNRNPA2B1 (heterogeneous nuclear ribonucleoprotein A2/B1)
- RCOR1 (REST corepressor 1)
- KLF6 (KLF transcription factor 6)
- LRRFIP1 (LRR binding FLII interacting protein 1)
- ACTN4 (actinin alpha 4)
- RPL38 (ribosomal protein L38)
- RPL23 (ribosomal protein L23)
- NAP1L1 (nucleosome assembly protein 1 like 1)
- TC2N (tandem C2 domains, nuclear)
- MTAP (methylthioadenosine phosphorylase)
- EIF1 (eukaryotic translation initiation factor 1)
- RPS3 (ribosomal protein S3)
- MT2A (metallothionein 2A)
- RPS16 (ribosomal protein S16)
- BRIP1 (BRCA1 interacting DNA helicase 1)
- UBAP2 (ubiquitin associated protein 2)
